# CPC009 HCC515 6H-BRD-K00313977-10.0

Organism: Homo sapiens
Source: Enrichr library LINCS L1000 Chem Pert
Set type: genes differentially expressed after treatment with a drug or compound
Resource: https://clue.io/

Up-regulated or higher (32):
- ADD3 (adducin 3)
- TWF2 (twinfilin actin binding protein 2)
- WASHC4 (WASH complex subunit 4)
- HHLA1 (HHLA1 neighbor of OC90)
- CLCNKB (chloride voltage-gated channel Kb)
- ARG2 (arginase 2)
- FGFR4 (fibroblast growth factor receptor 4)
- AICDA (activation induced cytidine deaminase)
- AASS (aminoadipate-semialdehyde synthase)
- LOXL1 (lysyl oxidase like 1)
- GYG2 (glycogenin 2)
- AAK1 (AP2 associated kinase 1)
- FXR1 (FMR1 autosomal homolog 1)
- RAB27A (RAB27A, member RAS oncogene family)
- DNAH3 (dynein axonemal heavy chain 3)
- DNTTIP2 (deoxynucleotidyltransferase terminal interacting protein 2)
- HTR3A (5-hydroxytryptamine receptor 3A)
- ELOC (elongin C)
- EIF4B (eukaryotic translation initiation factor 4B)
- ACKR4 (atypical chemokine receptor 4)
- CASP6 (caspase 6)
- UTP14A (UTP14A small subunit processome component)
- CPNE6 (copine 6)
- RAB11FIP2 (RAB11 family interacting protein 2)
- AGAP2 (ArfGAP with GTPase domain, ankyrin repeat and PH domain 2)
- CA4 (carbonic anhydrase 4)
- DCAF8 (DDB1 and CUL4 associated factor 8)
- BIN3 (bridging integrator 3)
- RADX (RPA1 related single stranded DNA binding protein, X-linked)
- CCND3 (cyclin D3)
- USP22 (ubiquitin specific peptidase 22)
- NPR2 (natriuretic peptide receptor 2)

Down-regulated or lower (52):
BEX4, CACNA1I, ADH5, REEP4, SMNDC1, ACAA1, LDLRAP1, CLEC1B, CTTN, CARMIL1, BCAT2, FBXO11, COMT, PHKB, CDC14B, HUS1, FAM120A, ASPN, ITGB5, HUNK, MLN, CASP10, GFPT1, RB1, ALDH3A2,
KIF14, KXD1, HOXD11, AKAP13, ABHD2, CERS4, CD81, XBP1, CCDC15, RFC2, PPP1R14B, ALDOA, GOSR1, RPL18, IPO7, CORO1A, CLDN7, IL17RC, AOX1, CARTPT, ATP2C1, SLC27A3, COPS7B, ALDH9A1, ANKRD2,
POLD4, NPRL3
